# ARHGAP4

Organism: Homo sapiens
Source: CM4AI KOLF21J CRISPRi Gene Perturbation Atlas, Harmonizome

Up-regulated genes (230):
ABCA6, ABCC9, ADAM29, ADAM8, ADAT3, ADCY4, AGFG1, AHNAK, AIFM3, AKR7A3, AMBP, ANGPTL8, ANXA2R, AP3B1, ARHGAP15, ARL5C, ARMC6, ARMS2, ASB5, ATP9B, BRINP3, BSND, C3, C6orf136, C9orf152,
CACNG3, CAPN9, CARD18, CASQ1, CCDC154, CCDC27, CCDC83, CCNO, CD5, CD8B2, CDH22, CDKN2B, CERKL, CFAP97D2, CFAP99, CHRD, CIMIP6, CKS1B, CLCC1, CMKLR1, CPLANE2, CRX, CSDE1, CST11, CTNND1,
CTXND2, CX3CL1, CXCL16, CYP2C19, CYP2E1, CYP4A22, DAPK1, DEXI, DGKD, DHRS2, DKK2, DLGAP1, DRC4, DRC5, DRD5, DYNC2I1, EFCAB3, EGR2, EIF2S3B, ELOVL3, ENTPD8, EPB42, EPHX2, EPOP, ERAP2,
FAM177B, FAM90A1, FCER1G, FCRLB, FNDC5, FNIP1, GALR2, GALR3, GDPD3, GGN, GH1, GID8, GJA3, GLB1L, GLRA3, GPR132, GPR83, HDAC9, HIC1, HLA-DOB, IFITM10, IFT54, IFT70A, IL31RA, IRX1,
ITGB3, ITGBL1, JSRP1, JUP, KCNA5, KCNK15, KCNMB4, KLF9, KLHL26, KLK3, KLLN, KRT18, LGALS14, LPA, LRRC4C, LRTM2, LTF, LVRN, LYRM4, MAP1B, MAST2, MIA, MIPEP, MORF4L2, MOSPD3,
MS4A4A, MT1M, MYF6, NATD1, NCAN, NGEF, NHLH1, NIM1K, NKPD1, NKX2-6, NLRP5, NOMO3, OAZ3, ODF2L, OIT3, OPTC, OR4D1, PABPC1L2A, PADI1, PAGE4, PAK2, PBK, PCDHB14, PCDHGA3, PCDHGB3,
PEX26, PGR, PKDREJ, PLIN4, PMP2, PNLIPRP2, POTEF, PPBP, PRDM9, PRKCH, PRND, PRODH, PRSS55, PTGFR, RASL11A, RASSF2, RBM24, RCAN1, RFX6, RHCG, ROBO1, RUFY4, S100A10, S100A14, SERPINA11,
SERPINB10, SFTA2, SLC22A9, SLC26A4, SLC32A1, SLC6A18, SMC1A, SMTNL1, SPATA31F1, SPDYE6, SPINK6, SSTR1, ST6GALNAC2, STT3A, SYPL2, TBC1D28, TCEA3, TECRL, TENT5C, TF, TFAM, THNSL2, THSD8, TLDC2, TM4SF20,
TM9SF1, TMC2, TMEM176A, TMEM275, TMEM61, TMEM63C, TMIGD3, TNFSF15, TRH, TRIM50, TRIM7, TRIM71, TRMU, TTBK1, UBE2D3, UBXN10, UMOD, VAT1, VNN2, VPS25, WFDC11, XKR3, ZBTB16, ZC3H11A, ZFAND4,
ZNF382, ZNF467, ZNF541, ZNF585B, ZNF599
